Organism: Homo sapiens
Source: Enrichr library LINCS L1000 Chem Pert
Set type: genes differentially expressed after treatment with a drug or compound
Resource: https://clue.io/

Up-regulated or higher (13):
- NR4A3 (nuclear receptor subfamily 4 group A member 3)
- BIRC5 (baculoviral IAP repeat containing 5)
- CAPN9 (calpain 9)
- ITPR2 (inositol 1,4,5-trisphosphate receptor type 2)
- AFF1 (ALF transcription elongation factor 1)
- ATP2B2 (ATPase plasma membrane Ca2+ transporting 2)
- ADAM23 (ADAM metallopeptidase domain 23)
- C6orf62 (chromosome 6 open reading frame 62)
- SLC29A1 (solute carrier family 29 member 1 (Augustine blood group))
- OR10J1 (olfactory receptor family 10 subfamily J member 1)
- PLEKHH3 (pleckstrin homology, MyTH4 and FERM domain containing H3)
- CIB2 (calcium and integrin binding family member 2)
- ZSCAN32 (zinc finger and SCAN domain containing 32)

Down-regulated or lower (16):
ABHD4, EHMT1, FYN, RUVBL1, AOAH, CCL5, HNRNPH2, NET1, TNFRSF21, ZDHHC6, ALDOB, BBS4, ARHGAP28, ABHD6, FAM13A, CLDN7

Gene list: CPC007 PC3 6H-BRD-K18953385-10.0
